# PMS1

Organism: Homo sapiens
Source: CM4AI KOLF21J CRISPRi Gene Perturbation Atlas, Harmonizome

Up-regulated genes (215):
ABCA8, ACKR2, ACP4, ADAD2, AICDA, AKR1C8, ALOX12B, ALOX15, AMOTL1, ANGPTL4, ANKRD2, ANO2, APEH, ARHGAP20, ARL14EPL, ATR, BCL2L13, BEX2, C19orf67, CABP4, CALHM5, CAPN8, CATSPER3, CCDC106, CCDC89,
CCL5, CCN5, CD300LF, CD3E, CD8B, CELA3A, CERS3, CFAP144, CFAP184, CFAP20, CFAP97D2, CFD, CFL1, CHRD, CIBAR2, CLDN6, CLDN9, CLEC12A, CLEC20A, CLIC3, COL19A1, CSAG2, CTRB1, CTSF, CTXND2,
CX3CR1, CYP21A2, CYP24A1, CYSLTR1, DES, DHRS9, DLST, DMRT1, DNAJC9, DPEP2, DRC5, DRG2, DSG3, EFCC1, ENTHD1, F2, FAM153A, FAM240C, FAM90A12, FCMR, FCN1, FEV, FOLR1, FZD1, GATA2,
GBP1, GFOD2, GFRAL, GJB3, GLOD5, GLT6D1, GOLGA6L4, GPX5, GRAP, GRAPL, GSDMA, GYPC, H2AC1, H4C4, HABP2, HAL, HAPLN1, HES7, HK2, HLA-DPA1, ICAM4, IFNK, IL4, IL9R, INAVA,
INKA2, IP6K1, IRF8, KCNK15, KLF2, KRT80, LANCL3, LBH, LEKR1, LGALS14, LHB, LIPH, LMOD2, LMX1B, LTB4R2, LVRN, MAD2L2, MAP3K19, MB, MCEE, MFF, MPL, MUC20, NAPSA, NFKBID,
NMRAL1, NT5E, OCM, OR10G3, OR1F1, OR1R1, OR2AT4, OR4D9, OR52K1, OTOP1, OVCH2, P2RX1, P2RY13, PARP11, PATE1, PDYN, PGK1, PIP4P2, PPDPF, PPDPFL, PRMT1, PRR4, PRSS21, PRTN3, PSG8,
PTPN5, PTPRQ, PXT1, RASSF10, RFX3, RNASE11, RNASE9, RNF113B, RNF183, RNF39, ROM1, ROPN1B, RPTOR, RRP8, RUNX3, SERTAD2, SH3TC1, SIDT1, SIK1, SLC17A8, SLC25A41, SLC28A2, SLC39A2, SMIM17, SMIM22,
SMPD1, SPDEF, SPDYC, SPRN, STPG2, STPG3, SULT2A1, SUZ12, TAFA3, TAL1, TECTA, TFF2, THEMIS, TMEM121, TMEM156, TMEM235, TMEM52B, TMEM71, TMEM91, TMIGD3, TMX1, TRIM7, TRPC7, TSPAN8, TTC23,
TWIST1, UBE2G2, UBQLNL, UNC93A, USP50, VSX1, VTN, WDFY4, XKR3, ZC3H8, ZG16, ZMYM2, ZNF154, ZNF354B, ZNF541
